# AZD-8055_Hs 766T

Organism: Homo sapiens
Source: Harmonizome dataset Tahoe Therapeutics Tahoe 100M Perturbation Atlas
Set type: drug perturbation
Association: gene-drug perturbation associations by differential expression of gene following drug perturbation
Measurement: gene expression by RNA-seq

AZD-8055 perturbation in Hs 766T cell line (Tahoe Therapeutics)

Increased expression (100):
RAI14 LMO7 NFATC2 PDLIM5 MBNL2 MYOF HLA-E IFIT2 HIVEP2 MSN RPS2 EFNA5 MACF1 PDE4D IFIT3 JMJD1C TGM2 UTRN ESYT2 MT2A APLP2 DSCAM CD44 HERC4 SOD2
MBNL1 MT1E PICALM TXNIP IFI44L SAMD9 EXT1 FNDC3B PLS3 FTH1 NRIP1 TBC1D8 ANXA1 PCDH1 OSBPL6 PRSS23 KDM7A ANO6 PALM2AKAP2 CSNK1A1 MYH9 ANKRD28 FAM107B PLEC VPS13B
SVIL CNTNAP3 DOCK5 EEF1A1 THSD4 DOCK4 PODXL ARHGAP21 PPFIBP1 CLU LAMC1 DHX34 TMOD3 FNIP1 N4BP2L2 SGMS2 IFI44 RAPGEF2 NAB1 ATP9A SMAD3 GOLGB1 EXOC4 MX1 ARHGEF28
IL6ST GPR176 GBP2 RPL21 CDKN2A UACA CTNNAL1 GBP4 ADAR IFIT1 ZSWIM6 OPTN PPP1R15A PMP22 SIK3 DOK5 RFX2 SDCCAG8 APP PLA2R1 IFITM1 CAMK1D EPB41L1 DDX60L SULF2

Decreased expression (100):
TIMP3 CD55 HSPA5 PTMA GAPDH FLNB TMSB10 TPT1 PGK1 HSP90B1 RPS21 S100A10 GNAS AHNAK YWHAB HIVEP3 RPS8 ANXA2 ITGA6 SLC35F3 EMP1 H1-0 MEF2A RPS24 ATP1B1
NAMPT ANLN RPLP1 KCNMA1 STC1 EIF2S2 RPL35A CAVIN1 ENO1 RPL23 ERO1A KDM3A LMNA RPS27A RPS6 PKM ANKRD11 OGA S100A2 RPLP2 ARPC2 RPS19 HSPD1 VDAC1 ARL6IP1
TM4SF1 ACTN4 GARS1 TMSB4X NUCKS1 CAV1 HSP90AA1 SEMA4B MKI67 ARPC5 PRKDC HMGB1 IER3 FSCN1 RPL11 GOLGA4 TOP2A SH3BGRL3 RPL34 RPS25 IGFBP4 MBOAT2 LMAN1 MYL12B NPEPPS
CSE1L YBX1 CALR PALLD S100A9 HLA-B IL1RAPL1 CANX NAP1L1 CALU HNRNPA2B1 ACTG1 LDHA ARFGEF2 SYPL1 PDIA3 BZW1 DIAPH3 HSD17B2 IFITM3 BHLHE40 RPL27A ANKRD10 KRT6A RPLP0
